# Pioglitazone_NCI-H1573

Organism: Homo sapiens
Source: Harmonizome dataset Tahoe Therapeutics Tahoe 100M Perturbation Atlas
Set type: drug perturbation
Association: gene-drug perturbation associations by differential expression of gene following drug perturbation
Measurement: gene expression by RNA-seq

Pioglitazone perturbation in NCI-H1573 cell line (Tahoe Therapeutics)

Increased expression (100):
ERO1A HSP90B1 FAM13A HNRNPU SOD2 NAMPT SPAG9 CANX TPT1 ARRDC3 OGA CAMTA1 NGLY1 CES1 HSPA5 LAMB3 P4HA1 ZC3H11A HDLBP TOP1 DSCAM MKI67 RICTOR FHIP1A KANSL1
WDR45B AHNAK CSNK1A1 AGO2 ANO6 KMT2E ADAM17 JMJD1C PABPC1 EIF1 HOOK2 NIPBL RBPJ USP9X KDM3A DSPP TPD52 ZFC3H1 PLEC GNPDA1 RAB1A MYH9 TMEM165 PTGS2 SEMA4B
ERRFI1 PPP6R3 BRWD3 YTHDC1 HYOU1 PRRC2C PPFIA1 BNIP3L FNIP1 MXI1 EEF2 SMG1 NDRG1 SRP54 ELL2 NPM1 HELZ NFAT5 GSK3B SQSTM1 OGT PTPRJ DDX6 MARF1 PGK1
PPP1R15A KDM6A RBM39 HIVEP2 SUCO RNF169 LAMC2 ELF3 ARGLU1 UVRAG SMAD3 NPTN DNAJC3 PTMA SEC31A ABLIM1 PDIA3 ATP13A3 PDE8A GCLC NAP1L1 ATG14 RNF145 SLC9D1 TBC1D22A

Decreased expression (100):
GAPDH, EGFR, TMSB10, THSD4, EGR1, PTPRM, GPRC5A, PHLDA1, ACTG1, CAV1, CEACAM6, PHLDB2, ASPH, CST3, CEACAM5, OSMR, PKM, PDLIM5, SCEL, FTH1, EFNA5, LRP1B, POTEF, NABP1, LAMA4,
S100A10, AREG, KRT7, IGFBP3, CXCL8, GRAMD1B, CD55, LOC112694756, SHANK2, SRGAP1, IMMP2L, SEMA3C, IFI6, CAV2, FOXP1, CCND1, PDE4D, SLC7A11, MAML3, MT2A, LPP, IGFBP5, S100A11, SLC38A2, CALM1,
HSP90AA1, LGALS12, NHS, KRT8, LOC102724023, BLZF1, VCL, CUX1, RIMS2, TJP1, TBC1D8, LANCL2, ABL2, RABGAP1L, CYP24A1, AGAP1, DOCK5, CCSER1, TPM4, NTN4, TXNRD1, RNF213, TANC2, ZMYND8, MT1X,
MYO1D, PATJ, NAALADL2, NPAS2, TNS3, PFN1, RIN2, BRIP1, IFI44L, TBC1D5, AKR1C1, PCED1B, RAB27B, KRT19, SUMF1, HMGA1, CDC42BPA, MYO1E, CMIP, RAD51B, MYL12A, TRAPPC9, ABCC3, UGGT2, NSUN6
